Organism: Homo sapiens
Source: Harmonizome dataset LINCS L1000 CMAP CRISPR Knockout Consensus Signatures
Set type: gene perturbation
Association: gene-gene associations by differential expression of gene A following perturbation of gene B
Measurement: gene expression by L1000 assay

Increased expression (250):
PAN2, BMP4, AKAP8, CXCL14, DNAJA3, ANXA6, RAD23B, CPVL, DACH1, TPM4, NRGN, PRDX2, BIRC5, DNASE1L3, ZBTB18, LGALS13, PDIA3, TGFB1, POLR2I, U2AF1, BRCA1, GGH, ID1, APMAP, ESR1,
SLC19A1, UGT2B17, AURKB, PRKACB, CST3, GAMT, KIF18B, DHFR, MAP7, ITPR3, DLGAP5, CCNF, MYBL2, FUS, PLK1, ABHD6, PAFAH1B3, CACNA2D2, NRN1, AUTS2, NUCKS1, ALDOA, ACTN4, IFRD2, TSPAN4,
CYP2B6, EXPH5, FBXO11, SLC26A2, STXBP2, CDCA4, MSL1, UBE2D3, NCAPH, CEP70, ATP8A1, PCP4, CYP2A6, ASF1B, TNNC1, PTCH1, OIP5, ZG16, CTNNAL1, BMP2, PCSK6, METRN, TCFL5, PRMT1, IRX5,
NMU, PTGS2, LIMCH1, COQ2, LRBA, RPS6KA5, TARDBP, PRR7, ENG, HNRNPA3, RXYLT1, GPM6A, LAPTM4B, PRPF4, APOBEC3B, DCXR, KAZN, PIMREG, COX17, TROAP, RNASEH2A, SULT1B1, FAM216A, FOXM1, SPDL1,
IL13RA2, UBE2S, EREG, FBXO5, IFITM3, NSMF, GINS1, LBR, TACC3, TNIK, USP1, BMI1, GTSE1, MEF2C, PRKCZ, PRC1, SACS, TCIM, NSD2, SPAG5, POLR2L, IL7R, RPA3, MAD2L1, TMEM14A,
NKX2-1, IFITM1, TMSB15A, LMNB2, AKR1B1, DBF4, PIK3R1, PSRC1, ENO3, PON3, ETNPPL, PKIA, MYLIP, NTRK2, PLPBP, SPC25, TARP, BUB1, RHOBTB3, FGFR3, RMI1, PTMS, F2R, TSPAN13, ODC1,
GALNT6, TMPO, TMEM106C, PRPF19, SUCLG2, MYCL, RNASE1, NETO2, GRB14, UBR7, HBB, CD320, KIF20A, AKR7A2, SLC26A3, CENPE, EPHA4, RNF130, ASCL1, PPA2, WDR82, FSD1, TAF15, ADGRA3, TMEM38B,
NELFB, TRMT5, SELENBP1, BCHE, PRIM1, AIMP1, TMEM45A, ACP5, ERLIN2, USP13, ABCE1, ABHD17A, CAD, FKBP10, DCTD, AURKA, CD300A, ATP5F1D, MPHOSPH9, E2F8, RETREG1, CPS1, BST2, P3H2, SEMA4C,
PRRC2A, CCNA2, FIS1, SLC39A8, JCHAIN, NAA15, CAMP, DDX39A, BCL11B, ENPP2, SORL1, KCNS3, IL27RA, KIF4A, C4BPA, CST7, SPCS1, NR1D2, HPN, MMP9, UAP1, RBL2, HMGN2, DIAPH2, EIF4EBP1,
NCAPG2, PRKD3, MBOAT7, IL2RB, NCKIPSD, FABP7, LMNB1, IFITM2, DAZAP1, RAD23A, PA2G4, ICMT, TPSAB1, MYBL1, VIPR1, ST3GAL5, CCDC47, CRLF1, CDCA3, NFATC3, PDAP1, POLE3, ZNF573, PBK, AKR7A3

Decreased expression (250):
CHAC1 CYP1B1 HSPA1A RRAGA AKR1C3 HMGCS1 ASS1 GABRP DEFB1 IFI27 DEPP1 WDR7 COL15A1 KRT14 CX3CL1 SSBP2 AKR1C2 C3 GJA1 TRIM29 KLK10 NT5E TM4SF1 MX1 HSPA2
CDKN1A SPRED2 TM4SF4 CXCL11 TRIM22 ANXA1 IFI44L ATP6V1D SOX9 KRT15 TFPI2 ISG20 IFIT3 AKR1C1 G0S2 KLK6 OAS3 CPM ALDH7A1 VEGFA IFIT1 RARRES1 CXCL5 ALDH1A1 KLK11
CXCL10 MPDZ KRT23 FABP5 SFRP4 GALC KANK1 IFI6 LGALS3BP PLAAT3 MYRF REG1A ZFP36L2 BTG2 APOD HNMT XPO7 POLR2D SYNM SCGB2A2 BPGM KYNU CFB SERPINB2 RGCC
MYOF IGFBP5 HERPUD1 UBE2L6 NEU1 SERPINE2 CEACAM1 GPRC5B ADM NARS1 ZMAT3 KRT81 DOK5 ALDH1A3 NID2 MAOB GREB1 C14orf132 MVP INHBB SCGB1D2 SERPING1 AMIGO2 IRS2 SCPEP1
MME XIC SSPN RBPMS GBP2 MGLL PEG3 FILIP1L PDZK1IP1 SPTBN1 TAOK3 HERC6 DCN LIMK2 YPEL5 MEIS1 PRRG1 CCNG2 KCTD12 WNK1 BBOX1 RIGI UCHL1 NAV3 AHNAK2
ROBO1 CNN3 CLDN10 MMP10 AREG THSD7A VLDLR ARMCX1 RTN1 SGPL1 CAV2 IRF9 INAVA CD38 ZNF532 MAP1LC3B RRAD ZFYVE26 OXTR VTCN1 TAP1 JAK2 CCL20 AKR1B10 OAS1
EPB41L3 LAMB1 RAI2 SLC6A14 GCNT3 RALB NPAS2 PCNA CX3CR1 SRC BACH2 DPP4 MDK CRYAB PSEN1 OAS2 ANK2 IFI44 UPK1B CP SELE FGB MFAP5 ITGB4 SLC30A1
NPR2 WT1 COG7 SPRY1 PXDN ATP6V1C1 KLK5 RSAD2 MT1X IL1R1 SERPINF1 SLC12A2 BTG1 LXN ELF3 IER5 HTR2B B4GALT5 IRF7 ARHGEF7 KIF13B SERPINB5 DAXX RTCA CRYBG1
MDM2 TP53I3 GRAMD2B PPP1R15A TNFSF10 SLC24A3 SRPX SAMD9 MMP7 COL5A2 CNOT4 LCN2 VPS4B TMEM100 TTC39A PRKCA KLF6 CNTN1 JAM2 IQCK MEN1 SLC16A4 OGN TIPARP APOL2
THBS2 BHLHE41 SMAD3 HGD MAFG CCN2 WASHC4 ADAMTS5 MUC16 PAMR1 DDX11 PLIN2 FRMD4B H2AC6 RTP4 SLC18A1 PERP FMO1 GLRX KLK8 RIPK2 CALB2 ATP9A SPAG9 GDF15

Set: CPLX1
complexin 1. Proteins encoded by the complexin/synaphin gene family are cytosolic proteins that function in synaptic vesicle exocytosis. These proteins bind syntaxin, part of the SNAP receptor. The protein product of this gene binds to the SNAP receptor complex and disrupts it, allowing transmitter release. [provided by RefSeq, Jul 2008] (NCBI Entrez Gene Database, 10815)
Link: https://ncbi.nlm.nih.gov/gene/10815
